Organism: Homo sapiens
Source: Harmonizome dataset CM4AI KOLF21J CRISPRi Gene Perturbation Atlas
Set type: gene perturbation
Association: gene-gene perturbation associations by differential expression of gene A following perturbation of gene B
Measurement: gene expression by RNA-seq

Increased expression (203):
LILRA4, TM4SF20, IL5RA, WT1, ADH1A, CCL3L3, MFAP4, MID2, SLC39A4, DCAF4L1, TNFRSF6B, GRHL3, CEMP1, CARD16, SLC5A8, FGD2, SACK1A, KLRK1, NANOS3, OR13D1, ASMT, RGPD1, ITIH3, RTP3, HFM1,
STAP1, FGF7, TPRX1, HRG, TWIST1, GALR3, RNF133, SOWAHB, LGR5, PNOC, HEPHL1, KCND3, CRYGA, OXT, PRDM16, RHOJ, HRH4, LOC124900192, KRT80, FMO2, C1QTNF9B, ACSL5, GPR37L1, CLEC6A, SLC22A1,
SDR16C5, ADGRG7, VN1R1, SPMIP1, CIMIP4, CFAP97D2, H4C5, MYMK, LORICRIN, H3-5, GBP3, TMEM119, LRRC72, GTSF1, CATSPERD, C3orf80, HPR, PTGDR2, TUBA3E, PCDHB11, RS1, TBX20, TMEM235, NPIPB9, PGLYRP2,
CCR3, PIWIL1, APOBEC4, MIP, TFEB, TLR4, CACNA1S, LOX, BCO1, TBX1, EFCAB9, CHIT1, DNAJB13, IL9R, FNDC1, EBF2, APOB, EFCAB3, EFCAB12, HSF4, CATIP, HSPB2, GPR12, THTPA, EVPLL,
PCDHGA3, PSKH2, VWA7, RGCC, ANKS4B, TTC16, TBC1D10C, EMX2, RTBDN, PKHD1L1, KLK4, CHRNA6, ACSM1, ROS1, OR6B1, GJC2, CNTNAP4, GCM2, PF4V1, ITPKA, PPP1R3A, CALHM1, ANKRD2, GALNTL5, FOXO4,
ANGPTL5, FUT3, PASD1, SERPINB5, HLA-DQB2, LMX1A, CXorf58, ACKR3, FOXS1, C5AR2, CIB4, ADAM28, PGRMC1, ADAM12, PROC, TASOR, SLC16A10, RFC3, LRP1B, DENND4A, NOPCHAP1, CD9, LOC122539214, GOLGA8N, GGN,
ARSJ, SLC43A2, ACTR1B, YIPF6, TMEM217, C16orf86, CRISPLD1, ZDHHC14, ZNRF1, C11orf96, GDPD1, CPEB2, TMX1, SHC1, CHD1, SPG21, ELN, GCNT2, VASH1, EGLN2, GOLM2, MANEA, KBTBD2, NTN4, CPSF3,
GLT8D1, SKAP2, LZTR1, DIAPH2, FAU, DNMBP, ZNF585A, AMZ1, MRPS5, TSHZ1, FTO, WWC3, SVEP1, PHETA2, SLC29A1, ICAM4, KCNRG, GDF3, CEL, LSMEM1, EPHA3, SLC22A2, STK35, COLQ, PKN2,
GCC1, ECPAS, TBC1D22B

Decreased expression (101):
ADGRD1 PPP1R42 KISS1R SPARCL1 HPD CR2 ERP44 CHD5 ARSI ING5 SLC60A1 ING3 OTUD4 LOC124902436 MPL HCRTR1 ITIH2 HIGD1C KRTAP13-4 DNAH8 ALPK2 SULT1A3 SH2D6 MUCL3 HYCC2
VEGFD MCHR1 SPI1 HEY1 SLC2A7 UBE2QL1 PLEKHG7 CD6 ALOX15 KCTD4 CD8B RSAD2 C10orf105 CDC20B KCNA7 LCP1 SEZ6L KLHDC1 IL1A FOXP3 PRAP1 IGSF6 CDH22 AMDHD1 RSU1
F3 MED31 NCK1 MRS2 TMED5 ENTPD6 PNMT WDR93 FTSJ3 HRC SMS PPP6R1 PGM2L1 DUSP2 CMKLR2 SH2D2A BAG1 TRAF5 FANCD2 RBM15 PSMD5 FAM47E OCIAD1 HACL2 HEXD
COL12A1 TIMP1 TUT7 HMMR HACE1 DDOST CRLF2 ZNF891 BZW2 SRSF6 SORT1 HSF5 ERH RASA1 SLC12A6 ARL15 SLC36A4 PGAP1 SSU72 SGO1 INHBA SLFN5 GLYCTK BCAS4 SLC27A3
CNNM3

Set: RHOV
ras homolog family member V.  (NCBI Entrez Gene Database, 171177)
